Gene list: GSE190384,GSE190386 2 V 8 FULVESTRANT HUMAN
Species: Homo sapiens
Database: Enrichr library RummaGEO DrugPerturbations 2025
Study: GSE190384, GSE190386
Set type: genes differentially expressed after treatment with a drug or compound
Resource: https://rummageo.com/

Up-regulated or higher (346):
SUPT6H, EPPK1, TXN2, RPL37A, LAPTM4B, NCAPD2, EIF3C, PFKL, MIB2, AK2, USF2, SULF1, MBTPS2, VMP1, NADK, MTPN, MAL2, RCAN3, WIPI1, ABHD17A, GRB2, TBX2, FOXA1, TMEM234, ANXA2,
GET1, HNRNPH2, PPP4C, ZMYM4, RPL36A, MSL1, RBMX, PTPRU, DECR1, RBM3, TMEM54, H3-3B, CLASRP, CCDC28B, GAA, EPB41, ZDHHC12, REEP4, SFTPA2, MRPS15, ZNF362, LRATD2, RPRD1A, PHACTR4, PPA1,
UNK, NHERF1, EVA1B, NADSYN1, IQCC, DNAJC8, CLDN3, C1orf216, DSG2, NUDC, ATF4, SUMF1, NCLN, UPK3B, SPRYD3, HMGN1, RPL7, YARS1, RBIS, MVB12A, PSMC5, PPP6R3, SLC39A6, PSMB2, ARMC1,
CSNK1D, HNRNPH1, IDS, MAPK1IP1L, YJU2B, GIT1, MTHFD1L, HR, BICDL1, PPP1R37, FOXK2, COL12A1, HSF1, GALK1, CLIC1, TMEM240, CACNG4, RPS6KA1, NACA, HMGN2, SMIM44, GALNT1, CTXN1, SMURF2, TMEM39B,
EIF4A1, TRIM62, TAF12, MRPS7, VPS37B, CRK, NME2, MPLKIP, RPS5, MYBBP1A, KPNA4, IGFBP4, SAMD4B, DAND5, MICOS13, BCAS3, KIAA0319L, CD99, FZR1, RB1, ATP6AP2, PTGES3, PLEKHH3, PSMA7, PEF1,
BST2, VEZF1, UBB, MECR, DDX5, ZNF740, CDC50A, CYRIB, KPNA6, CHD3, RPL26, AEN, ASAP1, EIF4B, GTF2I, ELP2, HDAC2, DMAC2, PCSK1N, RPL36, GNA11, CTNNBL1, PHC2, PUM1, SMIM12,
HDAC1, SAFB, CHTF8, SMARCE1, EEF1D, MED18, GMEB1, WASF2, EIF3I, VARS1, MYO1E, S100PBP, MRRF, WDR13, TMEM222, TNIP2, ATAD3A, SRRM1, ATXN7L3B, SLC1A5, UBE2H, EIF3E, CBX5, PDCD6, ADPRS,
RNF19B, FARSA, JUND, SYAP1, C12orf43, ALYREF, MKNK2, NDUFB9, RPSA, EIF4H, SNRNP40, SLC35E2B, TPT1, ZNF24, AHDC1, MARCKS, MAZ, LSM10, RPL14, RPL41, SREBF1, AUNIP, THRAP3, CLUH, AP3D1,
CLSPN, AGO3, YWHAG, PRKCA, RNASEH2A, PYGL, GEMIN7, GRN, RPS29, ERO1A, SDC3, ZCCHC17, PPP1R9B, PRPF8, FAM193A, TLE5, TRNAU1AP, MRPL12, MRPS34, RNF138, SDC2, GCH1, ESRP1, CARM1, CDK11B,
PRKAR1A, EIF1AX, CDIPT, NOL9, PDIK1L, SLC35B1, NDUFA8, UBTF, MTDH, PDIA4, PPP1R8, MID1IP1, RNF139, RPL13A, EEF1G, CYB561, YTHDF2, VAPA, TOB1, METRNL, CCNL2, ESD, NKAIN1, ADGRB2, USP22,
RPL23A, RPL27, CDC42EP4, LOC112694756, PABPC1, TRPC4AP, OSBPL8, SSU72, ERBB2, RCC1, TEDC1, TMEM200B, LPIN2, INTS15, MAGED1, CAPNS1, POTEF, MIF4GD, C12orf57, SEZ6L2, LSM14B, OAZ1, VBP1, STK40, SRSF4,
TXLNA, CSNK2B, KRT19, PTP4A2, KPNB1, CCDC22, AAAS, TACO1, KHDRBS1, LOC102724560, TLK2, ZBTB7A, SERINC2, TRAPPC1, ZMYM6, ATP5IF1, INO80C, ZDHHC18, SEC24C, BLOC1S3, RPS20, ASF1B, CLSTN1, RPL18A, TRAPPC3,
SRSF10, RAI1, MAP2K2, PAF1, AGO1, PRKCSH, DNAJC9, ZNF696, RARG, BTBD2, FASN, SFPQ, APP, ARPC3, BUD23, KIF22, TSPYL1, APPBP2, SESN2, CBX3, NCDN, SLC25A6, RPS16, MTA1, NPEPPS,
MAP7D1, NACC1, ITGB4, CDK11A, ZNF787, PPP1R12A, PDCL, SIAH2, TFF1, TMEM51, EPN3, GMFB, IDH3G, GTPBP3, LASP1, RRP7A, CTPS2, SMARCD2, PHF20L1, LONP1, SUMO2

Down-regulated or lower (414):
RSL24D1, POLE, CLU, DSPP, H2AZ1, FLNB, DENND10, SDC4, SGPP1, KRT18, NUDT8, CD24, CCND1, CIAO1, BCAS4, GTF3C2, UNC93B1, SRSF9, RPLP2, EIF4E2, METTL26, HDGFL3, RIOK3, ILKAP, ZNFX1,
NUP58, WIPI2, RPS17, RPL27A, WSB2, BORCS7, BSG, PPP1R12C, ASXL2, SSB, CAMTA1, CTSD, MAT2A, PGAP6, PPP6R1, BANF1, BCL2L2, MUL1, JADE1, RPS9, SLC35B2, IPO7, NHP2, MYH9, STC2,
EWSR1, YAP1, HSPD1, ANAPC15, MICOS10-NBL1, PHF10, RHNO1, E2F2, NRSN2, MTREX, FBRSL1, SLCO4A1, PRPS2, AGPAT2, NME4, ACY1, TAGLN, FBXO45, RPS28, EPHA8, ZYX, SIN3A, DNAJC11, PLXNB2, UBE2J2,
TCEA3, PCSK6, WFS1, PRMT5, PPIG, MCM3, HSPA4L, NANOS1, DDX27, ADISSP, TMEM131, TFAP2C, SLC66A3, MZT2B, HDAC10, SLC6A6, ARHGDIG, RPL31, CCDC25, STARD10, PLPPR2, UBE3B, SLC25A21, ACTR1B, SEPTIN2,
ATRAID, DDX56, WNT4, PPP2R5E, DUT, SENP2, ENO1, PTPN11, ZNF341, PPP3R1, LITAF, HIPK2, LRPPRC, MYPOP, PPP5C, GANAB, NPRL3, SSBP1, VPS51, HAUS4, RDH13, TIGD1, ZDHHC20, HDHD5, GIGYF2,
CLIC3, CALM3, NDUFB5, ZC3H10, STAT1, FAM177A1, H1-10, UBL7, GCC2, RALY, SFI1, TPCN1, RPL32, FNBP4, RAP1GAP, TFDP1, TAX1BP1, RAB3D, RANBP2, PRR13, MCM8, TM7SF2, UXS1, IP6K1, ACO2,
ATP13A2, PLOD3, FARP1, GET4, LIMS1, STT3A, CCDC85B, AP2S1, CTNNBIP1, SCARA3, ROCK2, MRPS31, RPS27A, UBAC2, TSLIG3A, MSH6, CYB561D2, ARFGAP1, COMMD4, CCT8, VPS4B, EMD, PIEZO1, RMND5B, GCN1,
TTC27, ATP13A3, CHCHD10, COL18A1, INPPL1, TNNT1, RTF2, CHMP4B, GALNT14, TSR3, VPS13D, EIF3F, NELFB, PEBP1, CDCA7L, METRN, VTI1A, POLD1, PIH1D1, SLC38A1, KIF1A, NUP210, AXIN1, MORN2, PHLPP1,
ARHGEF10L, C6orf62, TMEM259, SOX12, USP11, ZFAND2A, HSPA8, BCL2L1, UBE2Q2, SLC38A9, HM13, BRCA2, MCTS1, POLR1D, USP8, TCF7L2, FANCD2, TOP1, ATG4B, SULF2, ARRDC1, RACK1, NOP56, ACTL8, HCN2,
ASAP3, GPR3, PANK4, AKAP11, ADNP, IL17D, NUDCD3, GCAT, ATP5MG, HSPH1, CCDC97, EPCAM, IFRD2, HOMER2, PRDM16, FKBP1A, ZNF524, IDH3A, ORAI2, GOLGA3, SNRNP200, WDR73, CENPB, SMAD3, SLC2A4RG,
SLC7A5, PRXL2B, TSC22D2, ISG15, SRXN1, HADHA, KRT7, TMEM164, LDLRAP1, SBF1, DOCK9, KRT86, CCDC159, B3GALT6, PFDN4, TUBB4B, TMEM205, PSMD6, PTPRA, DDI2, TLE3, LTBP1, BARX2, UXT, PLD3,
FTL, FBL, CDC42, SSRP1, MORF4L2, AGBL5, BOD1, EPHB4, MTCH1, SP3, RPUSD1, EHD2, UBXN7, MRM2, PFN2, HES4, SNX5, SHROOM2, GALE, NONO, KCNH8, PKM, IQCE, ACOD1, TARS3,
NUBP2, TFRC, CNDP2, RBM10, RMI2, RBMS1, TEX264, PABPN1, VDAC2, WDR43, EMP2, NCK2, MAP4K4, DHRS4, ACAP2, SNAPC5, RINL, PPDPF, MRPL4, FREM2, RUVBL2, DAZAP2, PDCD11, RTEL1, ANTKMT,
AP1M2, PLEKHM2, ZMYM2, KRT81, EIF3B, TMED4, PCNA, EFHD1, DYM, PSMA4, EIF3A, SUN1, NUP160, KITLG, KRT8, ARL5A, TMEM45B, SERINC3, VPS72, GABRD, DPP7, SLC25A15, PHF3, TMEM175, RPL35A,
ASS1, ARL6IP4, PPP2R2C, TNFRSF12A, FAU, MTMR14, NCOA3, VTA1, CHFR, TRPM7, PPIA, TRIB3, HSPA12A, ATXN7, VGF, SRSF7, NIFK, ZNF217, IDH2, UBR4, SF3B3, OGDH, NCAPG, BMP7, ATP5MC2,
KRT80, LCLAT1, RYBP, TNFRSF18, BAX, TSEN34, MECOM, RPN1, IL13RA1, NOVA2, DESI2, HAGHL, UBXN2A, CASP9, CEP85, ENTPD2, CST3, ING1, ARF3, HOXC8, RPS2, PRPF40A, SUMO2, DENND11, PRKRIP1,
LRRC58, GIPC1, SEC16A, NSMF, ALDH3B2, ARMCX3, CHLSN, CCZ1B, DIS3L, RNF168, IFI27, AKT1S1, SLC7A1, DENND2B
